Nrasg12V Self Renewal Aml GSE49087 2
Mus musculus, Enrichr library RNAseq Automatic GEO Signatures Mouse

Study: GSE49087
Set type: genes differentially expressed between conditions of a GEO RNA-seq study

Up-regulated or higher (250):
1600012H06Rik Abca6 Acot1 Adgrg6 Ado Adora2b Adrb2 Agap3 Ahnak2 Ahr AI413582 Akt3 Alas1 Alcam Ankrd13b Anpep Anxa5 Arhgap25 Arl4c Arsk Asap2 Atg3 Atg7 Atic Atp1a1
Atp1b3 Atp6v0a1 Atp6v0d2 Atp6v1e1 Atp9b B3galnt1 Bcl2a1a Bcl2a1b Bcl2a1d Bend6 Best1 Bhlhe40 Ca4 CAAA01147332.1 Calcoco1 Capg Cav2 Ccl17 Ccl6 Ccl9 Ccr1 Cd14 Cd151 Cd200r1 Cd200r4
Cd209a Cd22 Cd300lb Cd302 Cd52 Cd63 Cd83 Cd84 Cd9 Cdh1 Cdkn2a Cdkn2b Cers4 Cgref1 Ch25h Cish Clec4d Clec4n Clec7a Colgalt1 Csnk1e Csta2 Cybb Cyth4 Dapk1
Dcstamp Degs1 Diaph1 Dkk2 Dnaaf9 Dnase1l1 Dst Egr2 Emp1 Eps8 Etv1 F3 Fam187b Fam217b Fam78b Fam8a1 Fcgr2b Fcgr3 Fgr Fkbp1a Fn1 Fst G6pc3 Galnt9 Gcsh
Gm29094 Gm527 Gnaq Grcc10 Gripap1 Gsap Gskip Hbegf Hcar2 Hgsnat Ier5l Ifngr1 Ift43 Il11ra1 Il13ra1 Il17ra Il1r1 Il1rl2 Inf2 Irf2 Irgc Irs2 Iscu Itgam Itgax
Itgb1 Itgb2 Kctd2 Klf6 Lad1 Lamtor4 Lpin1 Lrp12 Lyz2 Macir Malt1 Manba Map4k3 Matk Mcemp1 Mcub Mef2a Mitf Mmp12 Mmp13 Mmp19 Mob3b Mpeg1 mt-Nd6 Myadm
Nek6 Nfam1 Niban1 Niban2 Myc Tec Nr4a3 Nt5e Nus1 Olfm1 P2ry1 P2ry2 Pdgfa Peds1 Penk Pgm2l1 Phlda1 Phldb1 Pianp Pink1 Plaur Pld3 Plet1 Plxdc2 Polr2e Ppt1
Ppt2 Prmt2ip Ptgr3 Pttg1ip Qpct Rab11fip5 Rarg Rassf3 Rcn2 Reep3 Rhob Rnf13 Rnf149 Rnft1 RP24-560O24.2 Rps6ka3 Rps6kc1 Rxra S100a1 S100a6 S1pr3 Sav1 Sbk1 Scimp Sco2
Sell Selp Sema3c Senp2 Serpinb12 Aig1 Sfxn3 Sgk1 Sgms1 Sh3pxd2b Sirpa Slc12a4 Gda Slc35a1 Slc4a2 Slc9a4 Smad7 Socs3 Spop Spry1 Spryd7 St3gal6 St7 St8sia4 St8sia6
Stk17b Sulf2 Svil Synpo Tbca Tgif1 Thra Tlr7 Tmbim1 Tmem50a Tnfrsf26 Tnfsf4 Tnfsf9 Tpt1 Trib1 Trpm4 Tspan4 Tspan5 Tyrobp Ubald2 Vsig8 Wfdc17 Xylt1 Zdhhc9

Down-regulated or lower (250):
Morn4, Spn, Fyb1, Cox6a2, Stat1, Etv6, Rtp4, Tapbp, Cd5, Cfb, Bid, Phgdh, Cdca7, Mthfd2, Dtx3l, Hsh2d, Ifitm1, Psat1, Padi4, Prr5, Gpr141, Fam117a, Shmt2, Dck, Oasl2,
Unc119, Timeless, Tk1, Atp2a3, Arhgap4, Nlrc3, Kifc5b, Aff3, E2f2, Aldh1l2, Aurka, Prkd2, Bex6, BC035044, Muc13, Slc34a1, Ms4a7, Hmgb2, Limd2, Trex1, Cytip, Uba7, Fcgr1, Cyfip2, Il21r,
Mov10, Jdp2, Rap1gap2, Phf11a, Pi16, Ifih1, Ms4a6c, Tspoap1, Ripor2, Bub1b, Irgm1, Asprv1, Slc6a9, Adgrg5, Cxcl10, Zbp1, Ms4a4c, Gas7, Selenom, Asns, Cd244a, Polq, Slc7a5, Aoah, Ifit1bl1,
Cebpe, Parvg, Agap2, H2-T11-ps, BC147527, Ccdc88c, Rtn1, Cd69, Elane, Parp8, Mx1, Vrk1, Cdca2, Mlkl, C1qb, Ada, C1qc, Ctsg, Ptk7, Rsad2, Il10, Irf7, Kalrn, Kif4, Ccnd2,
Dgkg, Frmd4b, F13a1, Clec4f, Cdc6, Prss57, Ptgs1, Epha2, Xaf1, Tmem229b, Aldh18a1, Mmp25, Lcn2, Megf9, Poc1a, Kif15, Selenop, Herc6, Cd28, Ly6c1, Plxdc1, Ly6c2, Plppr3, Tspyl4, Ube2l6,
Fbxo5, Nup210, Ifit3, Oasl1, Gm10182, Gpr171, Selenbp1, Hdac9, Cdh17, Aif1, Tbc1d8, Rab27a, Ifi203, Stx11, Prtn3, Ms4a3, Ddx60, Cd300e, Ly6g, Tagap, Ly6a2, Oas3, Mtbp, Fcho1, Pecam1,
Sesn3, Fam72a, Tnfsf10, Parp9, Impa2, Slc1a4, Ap1m2, Lbr, Folr2, Cd5l, Isg15, H2-T24, Apol7e, Alox5, I830077J02Rik, Arid5a, Acod1, Myb, Inpp5j, Ms4a6b, Mthfd1l, Fcgr4, Mpo, Parp10, Rhou,
Nhsl2, Plac8, Chdh, Lipe, Adgrg1, Cbfa2t3, Gpr31b, Ifit1, Itgb5, Maf, Slc9a9, Ifi208, Col19a1, Or2v1, Abca13, Abcg3, Hells, Pml, Bglap2, Pycr1, Dpy19l3, Pck2, Wdr6, Ifi211, Pf4,
Ddit4, Ly6a, Hacd4, Mki67, Ifi206, Ms4a14, Sh2d5, Pgap6, Ezh2, Bcat1, Fcnb, Parp12, Phf11b, Hjurp, Slc46a3, Gca, Lbh, Grap2, Dhx58, Ly6i, Ccdc88b, Kif17, Cmpk2, 1700025G04Rik, Neil3,
Avil, H2-Ab1, Cth, Zfp750, Il16, Apobec3, Lacc1, Tspan2, Tlr5, Treml2, Lbp, Cd40, Lgals9, Haao, Csprs, Tacc3, Ifit2, Sesn2, Cldn15, Ifi205, Gpr65, Cd96, Kif22, Ccnd3, Spns3
